Set: CRCGN015_MCF10A.TP53.M_24H:F20
Species: Homo sapiens
Database: Harmonizome dataset Carcinogenome Chemical Perturbation Carcinogenicity Signatures
Description: caffeic-acid 32.81 um perturbation at 24 h in MCF10A.TP53.M (Carcinogenome)
Set type: small molecule perturbation
Association: gene-small molecule perturbation associations by differential expression of gene following small molecule perturbation
Measurement: gene expression by L1000 assay

Increased expression (371):
SCRN1, TARBP1, NUP133, AKT1, ST3GAL5, E2F2, WFS1, VGLL4, FKBP14, CIAO3, LGMN, DCUN1D4, PCDHA10, HLA-DRA, IGFBP3, APOBEC3F, USP39, POU4F1, CEBPE, ID4, MATK, PODXL2, PLEKHJ1, MORN1, GNAZ,
GNA15, ATP9B, PARD6A, PHF13, CCDC91, PRKCG, DUX4, DTX2, INPP5J, TBC1D1, SGTA, HBA1, AP1B1, MXD3, CLCN7, PGLYRP1, IPO8, NFATC3, CYP2W1, MACROH2A2, TRPV4, TRIM9, PRSS22, GFI1, BMP3,
LYRM9, OSGEP, PITX3, EXTL1, POMC, TERF2, CFAP410, ATG7, NKX2-8, KLK15, UGT2B4, CBARP, KLRC3, MXRA8, GPR162, GJA3, WNT4, ECI1, RPS6KA1, LMOD1, RHD, E4F1, AKR1C4, EVX1, SREK1IP1,
PRDM8, CES1, NKX2-5, COPS6, PPP4R3B, OLIG2, ADGRB1, GRK1, TF, S1PR4, ZSCAN2, HOXA6, CENPE, A4GALT, IGHMBP2, SNAI1, TTPA, RBP3, B4GALT5, GRM2, ZNF205, CPLANE2, TTLL3, GIT1, SLC13A2,
TNFRSF10D, KCNJ12, PICK1, CTDP1, TUT1, SSTR1, RFX4, ABCB11, SCRG1, GSAP, VPREB3, ANKFY1, MATN4, PRDM5, BCL2L10, RPS6KB2, LBP, SERPINB10, ACADSB, VRTN, GBX1, SEMA6C, SULT2A1, RAB28, LHB,
GJC2, HSF4, LOC102724594, CEACAM8, TMEM50B, PGP, STX10, KCNQ4, PRDM13, GPR27, HMX1, RAX, REM1, NDST2, KIAA1614, SAGE1, HLA-DRB1, FABP4, DEFA4, LUC7L, CFHR2, ACOX3, GUF1, BAIAP3, CIRSR,
ADAMTS7, SERPINC1, EMILIN1, DOCK3, CMTM6, FOXI1, MFAP4, LRP1B, PTPRS, CEND1, TMEM101, PNMA3, FAM110A, SYK, BCAP29, CEP72, PKD2L1, C1QTNF3, GTF2IRD2B, AGO4, ZMAT5, DEPDC5, CEACAM4, HOXD13, SKA1,
ARVCF, CACNA1F, THADA, CFAP69, YJU2B, UBE2I, ADH1A, SLCO1B3, KCNH4, TPRA1, MEAK7, RFX2, EPCIP, AMH, CBY1, LETM1, ABI3BP, ADH1B, F13B, CNDP2, NR5A1, PARP11, DHX38, BLMH, JPH2,
CHRNA2, GNB3, TXLNG, GALNT1, SLC2A4, GDF2, NKG7, ADRA2B, CHRNG, CHAMP1, KLHDC4, FOXB1, SLC68A1, ERN1, NUP42, RANBP3, LYVE1, SCRN3, ITIH1, NUDT11, ITIH3, EPHA7, GHSR, ANGPTL3, NPY4R2,
FBXO31, LALBA, TUT7, TFAP2B, EFNB1, GH1, VWA7, CACNA1E, HDAC11, CACNA1B, HSD17B3, LPCAT3, SERPING1, HDAC6, EHMT1, CTBP2, NTSR1, ZNF343, CATSPERH, SART1, VWA5A, FAT2, PDGFRL, ASCC1, NEUROG3,
KCTD15, ARHGEF26, AFF3, HOXA3, VHL, NINJ1, CARD8, SCMH1, ERN2, LRRC37A3, ARID5A, ZCWPW1, TRAPPC13, KRR1, TMEM156, SLC26A1, ABHD8, DPT, ZNF711, S1PR5, COPZ2, RAB40C, MLLT1, GDAP1L1, ZNF516,
FPGT, NEURL1, SETD1B, BICDL1, FOXP3, CCN5, DFFB, COL5A2, GRIN2D, ELAC1, TNFSF14, TCAP, REEP2, B3GAT1, GTPBP8, THOP1, GLP2R, EXTL3, FGF8, SNX4, DEFA3, EMC10, PTDSS2, ATP8B3, NDOR1,
AIFM2, MEGF8, ZKSCAN1, HPR, LMF1, PDCD1, DOT1L, SIGLEC8, RFX1, MED27, B3GNT3, PKIG, RRP7A, CHRDL1, IL12RB2, DKKL1, NUP62CL, SLC6A7, PIK3C3, CBFB, CDO1, CYP4F12, LAIR1, SPX, UBTD1,
GZMA, CNTN6, TELO2, GTPBP1, BAALC, LIMS2, TP53, PIWIL2, SDK2, BCL2, DNAH9, SERPINA10, DGKQ, SLC30A9, TMEM121, CYP4F2, GSTM5, LRRC3, RHBG, DNTT, CYP11B2, GP9, DHX57, TXNRD3, SIL1,
ITIH4, MAPK8IP1, NRDE2, SOX11, VPS37B, ALDH1A1, NBEAL2, NMUR1, KANK2, FASLG, VRK2, CELF3, FOXC2, AMN, GHRHR, TAF7L, NABP1, IQCB1, DMAC2L, MYBPC3, CNGA3

Decreased expression (93):
IARS2, HSPA8, FASTKD5, CDC45, PSMB8, KDM3A, TIMM9, TIMP1, GRN, PMM2, SMG8, FOS, C1QBP, SF3B4, DCK, TUBA4A, SNRPE, CNIH1, TBC1D10B, G3BP1, THOC7, NTAQ1, SUCLG2, CCDC51, DTD1,
POLG2, QPRT, CD320, CDC42BPB, ACTR10, GPATCH2, TEX264, SEC61G, RAMP3, MTIF2, SOCS1, POPDC3, LSM8, PDCD6IP, ACTMAP, SLIRP, RNF139, EPS8, ESYT1, RPA3, SPCS1, CDKN3, ATIC, RBM7, MCTS1,
ASAH1, DUSP10, FUT8, COXFA4, DTL, PSMA3, NDUFB1, NOL11, GLRX2, DENND4B, MTX2, SLC67A1, EIF3D, TMEM94, TYRP1, MAIP1, CR2, TMEM14A, XPO1, MOAP1, ACAA1, AHR, PDGFC, PLK2, MAD2L1,
YTHDF3, ATP5F1E, RPS6KC1, COX7C, RPS5, ZWINT, TMX1, VMP1, TMEM14B, NGRN, CTSV, MCM3, GNG5, ADIPOR1, TFB2M, LSM5, NIF3L1, ATP5PD
